Organism: Homo sapiens
Source: Enrichr library LINCS L1000 Chem Pert
Set type: genes differentially expressed after treatment with a drug or compound
Resource: https://clue.io/

Up-regulated or higher (14):
ADH5, ASRGL1, C2CD5, CEP76, DYNC2LI1, GNL3L, JUN, KRT38, PTK2B, RRP8, SNCA, STXBP2, TRIM13, ZNF451

Down-regulated or lower (8):
ALOX5, BIRC3, BTG3, DSP, ELK4, LDAH, MAPK13, ZSCAN2

Gene set: CPC006 MCF7 24H-erastin-4.8
